Organism: Homo sapiens
Source: Harmonizome dataset LINCS L1000 CMAP Signatures of Differentially Expressed Genes for Small Molecules
Set type: small molecule perturbation
Association: gene-small molecule associations by differential expression of gene following small molecule perturbation
Measurement: gene expression by L1000 assay

Increased expression (122):
- 1060P11.3
- ACKR3 (atypical chemokine receptor 3)
- ADM (adrenomedullin)
- ALDOC (aldolase, fructose-bisphosphate C)
- ARHGEF2 (Rho/Rac guanine nucleotide exchange factor 2)
- ASNS (asparagine synthetase (glutamine-hydrolyzing))
- ATF3 (activating transcription factor 3)
- ATF4 (activating transcription factor 4)
- BACH1 (BTB domain and CNC homolog 1)
- BHLHE40 (basic helix-loop-helix family member e40)
- BNIP3 (BCL2 interacting protein 3)
- BNIP3L (BCL2 interacting protein 3 like)
- BTG2 (BTG anti-proliferation factor 2)
- CA1 (carbonic anhydrase 1)
- CBS (cystathionine beta-synthase)
- CCN1 (cellular communication network factor 1)
- CCN2 (cellular communication network factor 2)
- CD55 (CD55 molecule (Cromer blood group))
- CDKN1A (cyclin dependent kinase inhibitor 1A)
- CEBPB (CCAAT enhancer binding protein beta)
- CELF2 (CUGBP Elav-like family member 2)
- CLDN3 (claudin 3)
- CTH (cystathionine gamma-lyase)
- CTSK (cathepsin K)
- CXCL8 (C-X-C motif chemokine ligand 8)
- DDIT4 (DNA damage inducible transcript 4)
- DKK3 (dickkopf Wnt signaling pathway inhibitor 3)
- DNAJB2 (DnaJ heat shock protein family (Hsp40) member B2)
- DNAJB9 (DnaJ heat shock protein family (Hsp40) member B9)
- DUSP1 (dual specificity phosphatase 1)
- DUSP5 (dual specificity phosphatase 5)
- DUSP6 (dual specificity phosphatase 6)
- EGLN3 (egl-9 family hypoxia inducible factor 3)
- EGR1 (early growth response 1)
- EIF1 (eukaryotic translation initiation factor 1)
- ENO2 (enolase 2)
- ETS1 (ETS proto-oncogene 1, transcription factor)
- ETS2 (ETS proto-oncogene 2, transcription factor)
- FAM162A (family with sequence similarity 162 member A)
- FOS (Fos proto-oncogene, AP-1 transcription factor subunit)
- FOSB (FosB proto-oncogene, AP-1 transcription factor subunit)
- GADD45A (growth arrest and DNA damage inducible alpha)
- GADD45B (growth arrest and DNA damage inducible beta)
- GBE1 (1,4-alpha-glucan branching enzyme 1)
- GEM (GTP binding protein overexpressed in skeletal muscle)
- GLRX (glutaredoxin)
- GPI (glucose-6-phosphate isomerase)
- GSE1 (Gse1 coiled-coil protein)
- GUSBP11 (GUSB pseudogene 11)
- HBEGF (heparin binding EGF like growth factor)
- HILPDA (hypoxia inducible lipid droplet associated)
- HK2 (hexokinase 2)
- IER2 (immediate early response 2)
- IER3 (immediate early response 3)
- IFI27 (interferon alpha inducible protein 27)
- IFITM1 (interferon induced transmembrane protein 1)
- IGFBP2 (insulin like growth factor binding protein 2)
- IGFBP3 (insulin like growth factor binding protein 3)
- IGHM (immunoglobulin heavy constant mu)
- IGL (immunoglobulin lambda locus)
- IGLL3P (immunoglobulin lambda like polypeptide 3, pseudogene)
- INHBA (inhibin subunit beta A)
- ISG20 (interferon stimulated exonuclease gene 20)
- JCHAIN (joining chain of multimeric IgA and IgM)
- JUN (Jun proto-oncogene, AP-1 transcription factor subunit)
- JUNB (JunB proto-oncogene, AP-1 transcription factor subunit)
- JUND (JunD proto-oncogene, AP-1 transcription factor subunit)
- KDM3A (lysine demethylase 3A)
- KDM6B (lysine demethylase 6B)
- KLF10 (KLF transcription factor 10)
- KLF2 (KLF transcription factor 2)
- KLF4 (KLF transcription factor 4)
- KLF6 (KLF transcription factor 6)
- KLHL24 (kelch like family member 24)
- LARP6 (La ribonucleoprotein 6, translational regulator)
- LOX (lysyl oxidase)
- MAFF (MAF bZIP transcription factor F)
- MCL1 (MCL1 apoptosis regulator, BCL2 family member)
- MMP12 (matrix metallopeptidase 12)
- MTHFD2 (methylenetetrahydrofolate dehydrogenase (NADP+ dependent) 2, methenyltetrahydrofolate cyclohydrolase)
- MUC5B (mucin 5B, oligomeric mucus/gel-forming)
- MXI1 (MAX interactor 1, dimerization protein)
- MYC (MYC proto-oncogene, bHLH transcription factor)
- MZB1 (marginal zone B and B1 cell specific protein)
- NEBL (nebulette)
- NFIL3 (nuclear factor, interleukin 3 regulated)
- NR4A1 (nuclear receptor subfamily 4 group A member 1)
- NR4A2 (nuclear receptor subfamily 4 group A member 2)
- NRN1 (neuritin 1)
- NUPR1 (nuclear protein 1, transcriptional regulator)
- P4HA1 (prolyl 4-hydroxylase subunit alpha 1)
- PCK2 (phosphoenolpyruvate carboxykinase 2, mitochondrial)
- PDGFA (platelet derived growth factor subunit A)
- PDK1 (pyruvate dehydrogenase kinase 1)
- PFKFB3 (6-phosphofructo-2-kinase/fructose-2,6-biphosphatase 3)
- PGK1 (phosphoglycerate kinase 1)
- PLOD2 (procollagen-lysine,2-oxoglutarate 5-dioxygenase 2)
- PMAIP1 (phorbol-12-myristate-13-acetate-induced protein 1)
- PPP1R15A (protein phosphatase 1 regulatory subunit 15A)
- RGS16 (regulator of G protein signaling 16)
- RHOB (ras homolog family member B)
- RIOK3 (RIO kinase 3)
- RNMT (RNA guanine-7 methyltransferase)
- RUBCNL (rubicon like autophagy enhancer)
- S100P (S100 calcium binding protein P)
- SERTAD2 (SERTA domain containing 2)
- SIK1 (salt inducible kinase 1)
- SLC2A3 (solute carrier family 2 member 3)
- STC1 (stanniocalcin 1)
- STC2 (stanniocalcin 2)
- SULF1 (sulfatase 1)
- TCIM (transcriptional and immune response regulator)
- TFF3 (trefoil factor 3)
- TGIF1 (TGFB induced factor homeobox 1)
- TMEM45A (transmembrane protein 45A)
- TRIM22 (tripartite motif containing 22)
- TSC22D3 (TSC22 domain family member 3)
- UBXN4 (UBX domain protein 4)
- VEGFA (vascular endothelial growth factor A)
- VLDLR (very low density lipoprotein receptor)
- XBP1 (X-box binding protein 1)
- ZFP36 (ZFP36 zinc finger CCCH-type)

Decreased expression (36):
- TACC3 (transforming acidic coiled-coil containing protein 3)
- RPS11 (ribosomal protein S11)
- EXOSC4 (exosome component 4)
- CAV1 (caveolin 1)
- CENPA (centromere protein A)
- DLGAP5 (DLG associated protein 5)
- CDKN3 (cyclin dependent kinase inhibitor 3)
- S100A10 (S100 calcium binding protein A10)
- CDC25B (cell division cycle 25B)
- HSPA1A (heat shock protein family A (Hsp70) member 1A)
- H2BC12 (H2B clustered histone 12)
- MOK (MOK protein kinase)
- PBK (PDZ binding kinase)
- RIOX1 (ribosomal oxygenase 1)
- PPARG (peroxisome proliferator activated receptor gamma)
- CENPB (centromere protein B)
- AURKAIP1 (aurora kinase A interacting protein 1)
- TBC1D4 (TBC1 domain family member 4)
- PLK1 (polo like kinase 1)
- CCNA2 (cyclin A2)
- GPRC5B (G protein-coupled receptor class C group 5 member B)
- CYP1B1 (cytochrome P450 family 1 subfamily B member 1)
- AURKA (aurora kinase A)
- TIPARP (TCDD inducible poly(ADP-ribose) polymerase)
- CD59 (CD59 molecule (CD59 blood group))
- CENPF (centromere protein F)
- H2BC12L (H2B clustered histone 12 like)
- HMMR (hyaluronan mediated motility receptor)
- HSPA8 (heat shock protein family A (Hsp70) member 8)
- KIF20A (kinesin family member 20A)
- NEFH (neurofilament heavy chain)
- ANPEP (alanyl aminopeptidase, membrane)
- LBR (lamin B receptor)
- TOP2A (DNA topoisomerase II alpha)
- HPGD (15-hydroxyprostaglandin dehydrogenase)
- UBE2S (ubiquitin conjugating enzyme E2 S)

Set: BRD-K08307026_-666_A375_6.0_h_10.0_um
